GSE166914_1_v_2_abemaciclib_human
Homo sapiens, Harmonizome dataset RummaGEO Drug Perturbation Signatures

t98 dmso 24h agent human glioma cells vs t98 v 24h agent abemaciclib vsv m51 human glioma cells (RummaGEO, )

Study: GSE166914
Link: https://rummageo.com/term-search?q=GSE166914
Set type: drug perturbation
Association: gene-drug perturbation associations by differential expression of gene following drug perturbation
Measurement: gene expression by RNA-seq

Decreased expression (1002):
SRP14 RRM2 RFC3 HLTF TP53I3 DIXDC1 RFLNB SLC30A5 SRXN1 CRTAP PHKB ADNP ATP5F1B MCM3 TMEM164 CKS1B TOPBP1 GEN1 FAM20B CHCHD5 IPO9 MCUR1 ROGDI MRPS18B CRYZ
CEP78 TMEM237 SQSTM1 SLC25A40 KDELR3 NDRG1 GPRC5C CERK HNRNPR CDC20 SH3BGRL DYNC2I2 HDAC4 PPP2R5C RAD54L NQO2 GTF2H2C IPO11 PDGFRB UHRF1 ATL2 MELK VAV3 SSBP3 E2F2
FZD7 ADAMTS5 TMEM97 LAPTM5 S100A4 RBM24 TMEM65 TTC3 RPL7 AKAP6 BLOC1S5 SEPHS2 AAK1 SPTSSA TFDP2 TBCD ACTL6A DYNLL2 ERI3 NIPSNAP1 CWC27 NEIL3 CAMLG DNM2 UFD1
SLC7A8 CENPU KLC4 SAPCD2 IDH1 NRCAM SHMT1 TTC39C CHAF1B PHF14 CSE1L SEPHS1 KNL1 RNF150 KIF14 DSTN RAP2A RAD51 GUF1 ADI1 IL17RC VOPP1 GET1 CXCL12 CARHSP1
VPS45 GPIHBP1 PPT1 INTS3 MTREX DCK MAP3K3 SMARCC1 PIF1 ATAD5 CEP290 ASF1A FXN SDC2 KANK1 CENPA CUTC UBR7 PTGES2 LRIG1 MACROH2A1 SRSF1 CENPI KIF20A PIMREG
PAFAH1B3 SH3D19 FZD2 CKS2 MGAT5 TMEM192 TMX4 TM4SF18 ULK4 RTF2 HECW2 PBX1 TMEM120A TPX2 AKR1C1 KEAP1 MCM6 RAVER2 LTA4H HS6ST1 NARS1 VARS2 SORT1 DONSON PAICS
CENPH HBZ CUL7 NDUFS3 EPHB4 AURKA POC1A LRRFIP1 MAP3K4 BIRC5 ZNF287 HJURP SAC3D1 WRNIP1 PPIH ARL6IP1 TRIP13 PACSIN2 RFC4 SLC23A1 SSBP2 IMPA2 SP9 MRPS6 B9D1
CELSR1 CENPF ABCD3 SAMM50 TENM3 TUBB3 MTHFD1 EYA1 FAM171A2 POLD3 HMGB1 BCL2L11 ELP6 CEP97 NT5DC1 KANK2 SULT4A1 ATXN1 IQGAP2 SLC36A4 COG6 PKMYT1 RAP1GAP UGDH KIF23
RNF130 DDB2 CMBL PPP1CC KIAA1143 FOXRED2 PTGR1 SLC1A5 RPL7A CBX5 STK39 BEND6 SMARCA4 MYH10 KIF22 SSX2IP MRPS5 CCDC167 ISOC1 MAGED1 PPIA DERA NUDT16L1 XRCC5 PCM1
CFAP299 ZNF367 MPPED2 MAP3K12 GNAO1 TP53I11 TKT PHKA2 SCARA3 PPP2R3B VAMP1 ACOT13 DARS2 PLK1 CENPK METRN MRPL42 XPR1 TNRC6B COX15 ZNF184 APOBEC3B PTGR3 SMIM14 R3HDM1
KCNAB2 ADGRA2 VAPA CDC23 DZIP3 KCNE4 ANP32E ID3 CDCA5 MCM4 POPDC3 PLXND1 STMN1 GNG2 ALDH5A1 LDB2 ACOD1 BLVRB MAP2K6 SLC12A8 PRPF8 ARAP3 ZKSCAN2 GTSE1 MRPL3
POP5 EXO1 KIAA0930 DIS3L CA12 MRPL51 DDIAS ATP6V1G2 GCSH ZMYND8 NCAPD2 CDCA3 TBL1X PCNT S100A5 RPS6 EXOSC8 PNPLA6 GPSM2 RAB26 FKBP5 RPL3 GALNT11 XPOT ERCC6L
AKR1A1 TMEM107 GPR55 PDS5B SMARCE1 CACYBP PIGX SLC29A1 SLCO2B1 SH3BP2 CCNA2 CCDC7 PPM1M FAAP24 LRP8 PIR DIDO1 FLRT2 PRTFDC1 SKA2 TAF9B ADIPOR2 B3GLCT FEN1 TRIM16
ITPKB PBK CFL2 EPHA4 RSRC1 ZNF608 UBE4B EML3 REXO2 SMC3 TBC1D5 GINS1 TOMM6 ABCB4 DLGAP5 RPS6KA5 YBX3 SUCLG1 PHGDH ANLN AGAP2 PARVA CEP20 H2AZ2 GINS2
TSC22D3 FADS2 SNRNP200 TNFRSF1A HDAC8 PXK SLBP C19orf67 SESTD1 CXXC5 CLASP1 DPYSL2 PLCD1 HOXB13 NAT8 GSR ALX4 FGD1 TM7SF3 SLC35D1 GPD1L CDK2AP1 COPG2 EPDR1 EMP2
DDR1 SPATC1L TBC1D8 HINT1 ANAPC5 NUSAP1 F2RL2 CENPM NLN ING3 SMC4 NCAPD3 ZMYND11 HMGB2 DAAM2 PPP3CA MCM8 IFT140 DIAPH3 NUDT3 GSTM3 DBF4 FAM117B GM2A FAM111B
NDUFB10 REEP6 SMARCD3 METAP1 EPRS1 RAB34 CDK5 ACVR2A SOSTDC1 SNX5 EIF3L SPATS2 PRKAR2A RBBP9 LEPROTL1 CBX2 MPG WBP1 PCIF1 PEG10 SULF2 ATPSCKMT SYT12 MCM10 FANCI
GPR162 MDC1 TNFRSF19 ZWINT NXPE3 HDDC2 LAGE3 EXTL1 DCPS CMTM8 RPUSD3 SMIM10 TM4SF20 TMEM106C QPRT TMT1A ZMYM3 AMZ2 ZNF829 SETDB2 KIF18A SOX12 ZBED3 RPS9 COLEC12
PPIF BLMH C21orf58 ASF1B CDC7 MAPKAP1 CYP26B1 LUC7L RMI2 PCYOX1L SLC38A3 FHOD1 PHTF1 HECTD1 FOXL2NB USP25 PRPS2 MRPS26 TMEM63C COQ8B KIZ ASAP3 PCK2 POLR1A HCFC1R1
CDK5RAP3 SLC26A2 CTDSP2 PDCD4 RAB7B H3-3B ANKRD44 MCM5 NFIX FOXN3 ARL6IP5 PIEZO2 SMC1A MTSS2 CBX7 SAAL1 MBLAC2 GLYAT MDFIC IFT27 RBBP7 TROAP EME1 TARBP1 AKR1C3
PCYT2 ERMP1 NUDT4 SPANXA1 ATF7IP GCLC AGBL5 FAM168B ARRB1 PADI3 RCAN2 ARPC1A TIGD2 PSIP1 MXD4 CDCA7L EXOC4 IPO5 SPAG5 ROM1 CPAP SLC25A13 TRIB2 PDZD11 PIGK
KANSL1 KIF2C KITLG NECTIN1 MIMS2 PRIM1 RAB33B YWHAZ AREG SKAP2 FIP1L1 ARL3 ZBTB12 TCF19 HIBCH ARHGAP9 GSTM4 STK32B SNAI2 UNG ABHD4 SERTAD4 KDM5D NDUFA6 SKA3
PPP2R5D CDCA7 CBLN2 STARD7 HDLBP ALDH1A1 VBP1 RPL5 DTYMK BUB1B VWA8 NNT CEP85 BABAM2 GLUL TSHZ1 GPAM KLHL31 RPGRIP1L ARG2 GPX8 RAB4A KIF20B OPN3 RHNO1
NUMA1 SIK3 MRPL34 TBC1D31 CROT HOXA13 SERINC5 DNM1L FLYWCH2 CENPP LYPD1 CDC25A CEP57 HACE1 VPS26B POLD1 NUDT1 B4GALNT1 NUF2 PSME4 TNPO3 LRRN2 SMARCD2 AKR1B10 MTUS1
BMF NEK2 RPRD2 IQSEC1 IDH3B LSM2 CALM1 TCF7L1 ZMIZ1 CDK19 CCNB2 SMARCA2 ZNF599 ST3GAL1 ALDH3A1 KCND1 RRM1 SAE1 HMGN2 UBB NCAPH NDUFAF6 PARN PHTF2 KIAA0232
CHORDC1 LYN TRIB3 NUDT11 HADH RHOBTB1 NCAPG ACACA CNTLN TMA7 TYMS PTEN WDR91 PRR11 BAMBI OSGEPL1 CES1 AAMDC NLRP4 PDK2 IPO13 PRPS1L1 CEP55 RPLP0 EBF1
ADGRL1 AHCY MLLT11 RMDN1 THEM4 TRIM7 CCDC69 UBAC1 UQCRB NPTXR EHBP1 PPM1L UBE2E3 DAND5 CENPO ATP23 RAP2B IGF1R EFNA2 KBTBD7 AKIRIN2 PRC1 FIGNL1 WEE1 ADGRG2
SEPTIN5 CCNB1 THRB RPL15 SCNN1A DSN1 IFT70B MSI2 E2F1 TMEM37 WASHC5 ORC6 SOX4 HHIPL2 MKI67 ZCCHC24 TNS2 USP22 TOR3A FBLN7 RNF103 AMOT TEX36 PACSIN3 SCD
GABRB3 RACGAP1 ABHD10 TAF6 CDCA8 ERC1 DTL NSF SNTB2 DHFR DCAF11 KBTBD6 KNTC1 TCP1 ADAT1 FANCD2 EIF2D MFF PPP2R5A PSMD1 GINS4 LIMCH1 SNCAIP DYNC2H1 H2AX
SIN3A EIF4B PLPP1 HMMR CSDE1 CAMKK1 BRAT1 DCLRE1A RPL34 GPC1 FOXM1 CCNF SEMA6D LDLR DUT HMGN1 PTPN13 HMOX1 RPL38 GTF3A BRCA1 ZNF362 ATP5F1A EGLN3 ZNF519
KIFC1 RYK PDHB OSBPL9 BMP7 H2AZ1 BPGM C18orf54 MATR3 KCTD18 CDC42BPA SCNN1D NT5DC2 BEND3 RPL10A DEPDC1 USP46 MMAB OSGIN1 BZW2 RBMX RPS20 FAM110B PGRMC1 SOAT1
GNL1 RPL4 SPC24 EEF1A1 CDK1 MTURN OSBPL1A MUSK FOXF2 TMPRSS4 PREX2 LAMB1 WDR76 ITGA8 MCM7 GDAP1 FBXO17 NDC1 KIF11 PCCB RPS7 CDT1 PLK4 TMTC4 SDC3
CHST1 RAD51AP1 NDRG3 MASP1 ABCC4 PPP1CB SKA1 DCTN3 SLC47A2 EPB41L1 SLC29A4 MAPT ILF3 BCAT2 GLI3 KIF16B TPGS2 DYNLL1 USP1 SLC1A4 ARHGAP28 RAB40B CHEK1 IFT81 TMEM116
SGO1 ARHGAP33 TRAK1 HMBS P2RX6 HMGN3 QARS1 NREP HR REPS1 SHCBP1 TMEM256 UBL7 PHF19 FAM171A1 NFYA ARHGAP35 SRI NHERF1 CNOT7 HDAC5 CNTNAP1 PELI2 MYBL2 SMARCB1
PDGFRA TRAM2 CDON NCAPG2 TBC1D4 THRA PROCA1 PMVK ABCC2 MRAS APMAP ALDH3A2 COPS6 SEPTIN11 SAMD1 RTN3 DNAJC21 OLFM1 POLA1 LYRM7 WASF2 SLC46A3 PRAG1 ATP5PB SEPTIN1
CDC25C ZMYM2 SLC25A15 TRIM41 LEF1 GYG2 CUL3 WDR35 NSD2 TOP2A CDK5RAP2 CBX8 FITM2 ENOPH1 LMNB1 RNASEH2A YPEL3 RAB27A ST8SIA1 CYB561A3 OBSCN SLC35E2B HDGFL3 PTTG1 PCNA
OR6C74 ARL2BP CENPE HACD2 NPAS3 SYNDIG1 RGS9BP SNAP47 RPSA ADGRL2 MYO18A COPS3 RASL11A TMEM64 DNM1 MARCHF6 BCKDHB CHD3 KIF5A ESD GMNN UBL3 ADGRA3 XRCC2 STAG3
MBNL3 CKAP2 FECH CDKN3 CDC45 HSDL1 THSD8 CYRIA KIF4A HMGCS1 PRKCA CC2D2A VAT1 CHN1 INKA2 SH3BP5 SLC25A5 SLC2A4RG AXIN2 TLE1 HP1BP3 DPYSL3 MOG TMPO RANBP1
MAP7D2 RPS15A HSD17B4 GLDN SF3B3 RFC5 NAE1 C5 EFCAB7 TTLL2 DDI2 CDC6 IQGAP3 COPS8 SBNO1 KHK RPP40 BUB1 DNAJC9 FBLN1 CDC25B ZNF664 EEPD1 RPA3 MORF4L1
RPS3A TLE3 SYTL2 CMTM6 SDC1 USP5 NUDT15 NUCKS1 FDFT1 KIAA1549 ZWILCH RFXAP GOLT1A TARS3 ANAPC11 SOBP EEF1B2 NME4 NUAK1 TK1 TXN2 BLOC1S1 SLC25A10 CALB2 DPH5
RECQL4 NCBP1
